Organism: Homo sapiens
Source: Harmonizome dataset LINCS L1000 CMAP Signatures of Differentially Expressed Genes for Small Molecules
Set type: small molecule perturbation
Association: gene-small molecule associations by differential expression of gene following small molecule perturbation
Measurement: gene expression by L1000 assay

Increased expression (37):
- RARRES1 (retinoic acid receptor responder 1)
- NPY1R (neuropeptide Y receptor Y1)
- PCGF2 (polycomb group ring finger 2)
- SIRPA (signal regulatory protein alpha)
- SRGN (serglycin)
- BID (BH3 interacting domain death agonist)
- CFB (complement factor B)
- CD40 (CD40 molecule)
- CD1E (CD1e molecule)
- TNFRSF21 (TNF receptor superfamily member 21)
- PDZK1IP1 (PDZK1 interacting protein 1)
- RTN1 (reticulon 1)
- FGL2 (fibrinogen like 2)
- TXNIP (thioredoxin interacting protein)
- MMP7 (matrix metallopeptidase 7)
- HLA-DQA1 (major histocompatibility complex, class II, DQ alpha 1)
- TRIB2 (tribbles pseudokinase 2)
- PYCARD (PYD and CARD domain containing)
- HBD (hemoglobin subunit delta)
- NR2F2 (nuclear receptor subfamily 2 group F member 2)
- DDIT4 (DNA damage inducible transcript 4)
- PTGIS (prostaglandin I2 synthase)
- ALDH1A2 (aldehyde dehydrogenase 1 family member A2)
- LYZ (lysozyme)
- VCAN (versican)
- PSPH (phosphoserine phosphatase)
- H2BC8 (H2B clustered histone 8)
- QPCT (glutaminyl-peptide cyclotransferase)
- CHAC1 (ChaC glutathione specific gamma-glutamylcyclotransferase 1)
- LXN (latexin)
- NNMT (nicotinamide N-methyltransferase)
- WARS1 (tryptophanyl-tRNA synthetase 1)
- FADS1 (fatty acid desaturase 1)
- CD38 (CD38 molecule)
- ASNS (asparagine synthetase (glutamine-hydrolyzing))
- PLAT (plasminogen activator, tissue type)
- 1060P11.3

Decreased expression (39):
- TSPAN3 (tetraspanin 3)
- TFAP2B (transcription factor AP-2 beta)
- CANT1 (calcium activated nucleotidase 1)
- TNC (tenascin C)
- SATB1 (SATB homeobox 1)
- FAM30A (family with sequence similarity 30 member A)
- PDLIM1 (PDZ and LIM domain 1)
- ANGPT1 (angiopoietin 1)
- CCND1 (cyclin D1)
- NUP62 (nucleoporin 62)
- TPM4 (tropomyosin 4)
- KCNN4 (potassium calcium-activated channel subfamily N member 4)
- SYNJ2 (synaptojanin 2)
- RDX (radixin)
- TES (testin LIM domain protein)
- NRCAM (neuronal cell adhesion molecule)
- TWIST1 (twist family bHLH transcription factor 1)
- STK26 (serine/threonine kinase 26)
- LDLR (low density lipoprotein receptor)
- NFAT5 (nuclear factor of activated T cells 5)
- PFN2 (profilin 2)
- GGH (gamma-glutamyl hydrolase)
- LPL (lipoprotein lipase)
- PRKCD (protein kinase C delta)
- KRT14 (keratin 14)
- PAM (peptidylglycine alpha-amidating monooxygenase)
- TTC3 (tetratricopeptide repeat domain 3)
- S100A2 (S100 calcium binding protein A2)
- WASL (WASP like actin nucleation promoting factor)
- PKM (pyruvate kinase M1/2)
- IQGAP1 (IQ motif containing GTPase activating protein 1)
- MYO6 (myosin VI)
- GRB7 (growth factor receptor bound protein 7)
- ZIC1 (Zic family zinc finger 1)
- CAMK2N1 (calcium/calmodulin dependent protein kinase II inhibitor 1)
- SELENOP (selenoprotein P)
- BAALC (BAALC binder of MAP3K1 and KLF4)
- PLAGL1 (PLAG1 like zinc finger 1)
- SLC39A6 (solute carrier family 39 member 6)

Gene list: BRD-K33116223_-666_MCF7_6.0_h_10.0_um
